# CPC004 HA1E 6H-mitomycin c-10.0

Organism: Homo sapiens
Source: Enrichr library LINCS L1000 Chem Pert
Set type: genes differentially expressed after treatment with a drug or compound
Resource: https://clue.io/

Up-regulated or higher (60):
- AAK1 (AP2 associated kinase 1)
- ACTG1 (actin gamma 1)
- ADCYAP1 (adenylate cyclase activating polypeptide 1)
- ADRA1A (adrenoceptor alpha 1A)
- AKAP13 (A-kinase anchoring protein 13)
- ALOX12 (arachidonate 12-lipoxygenase, 12S type)
- ANO10 (anoctamin 10)
- APLNR (apelin receptor)
- APOE (apolipoprotein E)
- ARL1 (ARF like GTPase 1)
- ARPC2 (actin related protein 2/3 complex subunit 2)
- BAZ2A (bromodomain adjacent to zinc finger domain 2A)
- BCL2L13 (BCL2 like 13)
- BRD3OS (BRD3 opposite strand)
- CASKIN2 (CASK interacting protein 2)
- CCHCR1 (coiled-coil alpha-helical rod protein 1)
- CFH (complement factor H)
- CLASP2 (cytoplasmic linker associated protein 2)
- CYFIP1 (cytoplasmic FMR1 interacting protein 1)
- DDB2 (damage specific DNA binding protein 2)
- DIPK2B (divergent protein kinase domain 2B)
- DNAI2 (dynein axonemal intermediate chain 2)
- DNASE1L1 (deoxyribonuclease 1 like 1)
- DNTTIP2 (deoxynucleotidyltransferase terminal interacting protein 2)
- DPM2 (dolichyl-phosphate mannosyltransferase subunit 2, regulatory)
- EED (embryonic ectoderm development)
- EGFR (epidermal growth factor receptor)
- FECH (ferrochelatase)
- FOLH1 (folate hydrolase 1)
- GABRP (gamma-aminobutyric acid type A receptor subunit pi)
- GAS2 (growth arrest specific 2)
- GNAS (GNAS complex locus)
- GUCY1B1 (guanylate cyclase 1 soluble subunit beta 1)
- GUCY1B2 (guanylate cyclase 1 soluble subunit beta 2 (pseudogene))
- HEMK1 (HemK methyltransferase 1, mitochondrial release factors N(5)-glutamine)
- HSPH1 (heat shock protein family H (Hsp110) member 1)
- IGFBP3 (insulin like growth factor binding protein 3)
- IL16 (interleukin 16)
- INPP1 (inositol polyphosphate-1-phosphatase)
- ITGA2B (integrin subunit alpha 2b)
- ITGA5 (integrin subunit alpha 5)
- ITGA6 (integrin subunit alpha 6)
- KAZALD1 (Kazal type serine peptidase inhibitor domain 1)
- KCND3 (potassium voltage-gated channel subfamily D member 3)
- KCNH6 (potassium voltage-gated channel subfamily H member 6)
- KCNJ12 (potassium inwardly rectifying channel subfamily J member 12)
- LOC145678
- LSM14A (LSM14A mRNA processing body assembly factor)
- MARS1 (methionyl-tRNA synthetase 1)
- NCOA3 (nuclear receptor coactivator 3)
- NXT1 (nuclear transport factor 2 like export factor 1)
- PAFAH1B3 (platelet activating factor acetylhydrolase 1b catalytic subunit 3)
- PMP22 (peripheral myelin protein 22)
- TAF4 (TATA-box binding protein associated factor 4)
- TMX1 (thioredoxin related transmembrane protein 1)
- TRIB1 (tribbles pseudokinase 1)
- ZNF287 (zinc finger protein 287)
- ZNF821 (zinc finger protein 821)
- ZWINT (ZW10 interacting kinetochore protein)
- ZXDB (zinc finger X-linked duplicated B)

Down-regulated or lower (94):
- CXCR5 (C-X-C motif chemokine receptor 5)
- GRIN1 (glutamate ionotropic receptor NMDA type subunit 1)
- NPEPL1 (aminopeptidase like 1)
- DNAJC9 (DnaJ heat shock protein family (Hsp40) member C9)
- BIN1 (bridging integrator 1)
- EPOR (erythropoietin receptor)
- GNG5 (G protein subunit gamma 5)
- CTSE (cathepsin E)
- GTF2E2 (general transcription factor IIE subunit 2)
- XBP1 (X-box binding protein 1)
- DENR (density regulated re-initiation and release factor)
- CROCCP3 (CROCC pseudogene 3)
- NUP62 (nucleoporin 62)
- MTCL1 (microtubule crosslinking factor 1)
- SLC30A10 (solute carrier family 30 member 10)
- KLHL9 (kelch like family member 9)
- RIMS2 (regulating synaptic membrane exocytosis 2)
- ABCC8 (ATP binding cassette subfamily C member 8)
- SH3BP5 (SH3 domain binding protein 5)
- REEP4 (receptor accessory protein 4)
- ARHGAP28 (Rho GTPase activating protein 28)
- ARIH1 (ariadne RBR E3 ubiquitin protein ligase 1)
- FAM149B1 (family with sequence similarity 149 member B1)
- RAP2C (RAP2C, member of RAS oncogene family)
- PKLR (pyruvate kinase L/R)
- DAXX (death domain associated protein)
- IFNW1 (interferon omega 1)
- GABRR2 (gamma-aminobutyric acid type A receptor subunit rho2)
- AKAP13 (A-kinase anchoring protein 13)
- RPA1 (replication protein A1)
- EFHD1 (EF-hand domain family member D1)
- ASPH (aspartate beta-hydroxylase)
- CAND1 (cullin associated and neddylation dissociated 1)
- PPARG (peroxisome proliferator activated receptor gamma)
- CR2 (complement C3d receptor 2)
- HMOX1 (heme oxygenase 1)
- DTNA (dystrobrevin alpha)
- DEFB1 (defensin beta 1)
- TAFAZZIN (tafazzin, phospholipid-lysophospholipid transacylase)
- DYNC1LI2 (dynein cytoplasmic 1 light intermediate chain 2)
- CYP51A1 (cytochrome P450 family 51 subfamily A member 1)
- ACAA2 (acetyl-CoA acyltransferase 2)
- PRR5 (proline rich 5)
- HOOK1 (hook microtubule tethering protein 1)
- RNASEH2A (ribonuclease H2 subunit A)
- COQ8A (coenzyme Q8A)
- EVX1 (even-skipped homeobox 1)
- AKR1A1 (aldo-keto reductase family 1 member A1)
- BAIAP3 (BAI1 associated protein 3)
- ARHGEF17 (Rho guanine nucleotide exchange factor 17)
- GRB7 (growth factor receptor bound protein 7)
- HOXD11 (homeobox D11)
- CREB1 (cAMP responsive element binding protein 1)
- COPZ1 (coat protein complex I subunit zeta 1)
- CAPNS1 (calpain small subunit 1)
- GTSE1 (G2 and S-phase expressed 1)
- KLK13 (kallikrein related peptidase 13)
- NALF2 (NALCN channel auxiliary factor 2)
- CACNA1I (calcium voltage-gated channel subunit alpha1 I)
- BRD4 (bromodomain containing 4)
- COPS7B (COP9 signalosome subunit 7B)
- GPER1 (G protein-coupled estrogen receptor 1)
- RREB1 (ras responsive element binding protein 1)
- CENPS (centromere protein S)
- COPS8 (COP9 signalosome subunit 8)
- PLK1 (polo like kinase 1)
- DTX2 (deltex E3 ubiquitin ligase 2)
- FRZB (frizzled related protein)
- CAPRIN1 (cell cycle associated protein 1)
- IL17RC (interleukin 17 receptor C)
- KCNJ5 (potassium inwardly rectifying channel subfamily J member 5)
- FSD1 (fibronectin type III and SPRY domain containing 1)
- ECPAS (Ecm29 proteasome adaptor and scaffold)
- CNOT7 (CCR4-NOT transcription complex subunit 7)
- UGCG (UDP-glucose ceramide glucosyltransferase)
- AKIRIN2-AS1
- MYO10 (myosin X)
- MTHFD2 (methylenetetrahydrofolate dehydrogenase (NADP+ dependent) 2, methenyltetrahydrofolate cyclohydrolase)
- CAND2 (cullin associated and neddylation dissociated 2 (putative))
- PCDHA10 (protocadherin alpha 10)
- PPP1R14B (protein phosphatase 1 regulatory inhibitor subunit 14B)
- GJD2 (gap junction protein delta 2)
- NCK2 (NCK adaptor protein 2)
- NPC1 (NPC intracellular cholesterol transporter 1)
- SOX11 (SRY-box transcription factor 11)
- CRK (CRK proto-oncogene, adaptor protein)
- EID1 (EP300 interacting inhibitor of differentiation 1)
- DYRK1B (dual specificity tyrosine phosphorylation regulated kinase 1B)
- HAVCR1 (hepatitis A virus cellular receptor 1)
- CCDC15 (coiled-coil domain containing 15)
- PHKG2 (phosphorylase kinase catalytic subunit gamma 2)
- FDFT1 (farnesyl-diphosphate farnesyltransferase 1)
- NQO2 (N-ribosyldihydronicotinamide:quinone dehydrogenase 2)
- DMWD (DM1 locus, WD repeat containing)
